Organism: Mus musculus
Source: Enrichr library Microbe Perturbations from GEO
Set type: genes differentially expressed after infection
Resource: http://www.ncbi.nlm.nih.gov/geo/

Up-regulated or higher (258):
Rab5if, Arln, Aars1, Actb, Akr1a1, Arl6ip1, Arl6ip5, Arpc5l, Asns, Atf4, Atl2, Atp6v0c, Atp6v0e, B2m, Bcat1, Bex3, Bst2, Bub1, C1qtnf12, Calr, Calu, Cav2, Ccn1, Ccn2, Cct2,
Cd74, Cd9, Cdca5, Cdk1, Cenpa, Cep55, Cept1, Cers5, Chac1, Cks2, Clptm1l, Cnbp, Cox4i1, Cox6a1, Cox7a2l, Cox8a, Cryab, Csnk1e, Ctsd, Cxcl10, Cyb5r1, Cyp1b1, Ddit3, Dhcr7, Dtx3,
Dusp1, Dvl1, Dennd11, Eef1a1, Eef2, Egr1, Eif2s2, Eif4a2, Eif5a, Eloc, Elovl5, Esd, Fdx1, Fgfrl1, Fkbp7, Ftl1, Gadd45a, Gadd45b, Gadd45g, Gas5, Gclm, Gdi1, Ghitm, Rps18-ps6, Gm10709,
Gm12481, Gm12508, Gm7334, Golt1b, Gpd2, Grina, Grpel1, Gtpbp2, H2-K1, H2-Q7, H2-T22, Hax1, Hbegf, Herpud1, Higd2a, Hmces, Hnrnpdl, Hsp90aa1, Hspa1a, Hspa1b, Hspa4l, Hspa5, Hspa9, Hspb1, Hspd1,
Hsph1, Htra1, Ier3, Ifi30, Ifrd1, Igsf8, Itm2c, Kdelr3, Kpna2, Krt18, Kxd1, Leprotl1, Lgals1, Lgmn, Lpcat1, Lrp10, Ly6a, Mad2l1, Maea, Mcfd2, Med31, Mfge8, Mlf2, Msmo1, Ndrg4,
Ndufa7, Necap1, Nfe2l1, Npc2, Ormdl3, Osbp, Ostc, Pbk, Pdcd5, Pdia5, Pdia6, Pebp1, Pfn2, Pgrmc1, Phlda1, Plekhb2, Plin2, Plk2, Pold2, Polr1d, Polr2g, Ppib, Ppm1g, Ppp1r15a, Prc1,
Prdx6, Prnp, Psat1, Psmb3, Psmb8, Psmd5, Psmd8, Psph, Ptx3, Rab11a, Rab5a, Rabac1, Rack1, Rars1, Reep5, Rell1, Rhbdd1, Rhbdf1, Rilpl2, Rnf181, Rnmt, Rnps1, Rpl10a, Rpl13, Rpl13a,
Rpl15, Rpl17, Rpl18, Rpl19, Rpl23a, Rpl26, Rpl28, Rpl3, Rpl35, Rpl35a, Rpl39, Rpl4, Rpl5, Rpl6, Rpl8, Rpl9, Rplp0, Rplp1, Rplp2, Rpn1, Rps14, Rps19, Rps2, Rps23, Rps24,
Rps26, Rps27a, Rps27rt, Rps28, Rps29, Rps3, Rps6-ps4, Rpsa, Rras, Sap30l, Saraf, Sbds, Scarb1, Scpep1, Selenok, Serpine1, Sertad2, Shcbp1, Shisa5, Slbp, Slc25a30, Slc39a6, Slc3a2, Slc7a5, Smc4,
Sod1, Sparc, Sqstm1, Srp14, Srp19, Srpra, Ssr3, Tdp2, Tgoln1, Timm23, Tiparp, Tmem259, Tmem39a, Tmem50b, Tnfrsf12a, Top2a, Trip6, Tuba1a, Tuba1b, Tuba4a, Tubb5, Txnip, Uba52, Ubc, Ube2s,
Unc119, Unc50, Vbp1, Vdac2, Wdr45b, Wfs1, Ypel5, Noazfp

Down-regulated or lower (342):
Aopep, Stk26, 6720475J19Rik, Dglucy, Adam10, Adam9, Add1, Aebp1, Ahcy, Ahnak, Ahr, Ak1, Alad, Aldoa, Amotl2, Anapc1, Anp32b, Anxa2, Anxa3, Anxa5, Anxa8, Ap3s1, Arfgap1, Arhgdib, Arhgef12,
Armcx2, Atp1b1, Atp5pb, Atp5pf, Atp5po, Axl, B230219D22Rik, Bax, Bgn, Bicc1, Bmp4, Bnc1, Bnip3, Bzw1, Grcc10, C3, Calm1, Capn2, Caprin1, Capza1, Capzb, Cav1, Cbfb, Ccl2, Ccn4,
Ccng1, Cd24a, Cd34, Cd47, Cd81, Cdc123, Cdc42, Cdc42ep1, Cdh11, Cdh3, Cdk2ap1, Cdk4, Cdkn1a, Cdkn2c, Cebpb, Cebpd, Cemip, Cfl1, Chchd2, Clic4, Cmpk1, Col12a1, Col4a5, Col5a2, Col6a1,
Col6a2, Copa, Cope, Creb3l1, Creb3l2, Crip1, Crip2, Crtap, Csde1, Csnk2b, Ctbp1, Ctdsp1, Ctla2a, Ctnna1, Ctnnb1, Ctps1, Cxcl1, Cxcl12, Cxcl5, Cyb5a, Dcn, Dcxr, Ddx17, Ddx39b, Dhx9,
Dnajb6, Dnmt1, Dynll1, Ebag9, Echs1, Efemp2, Efnb2, Ei24, Eif4a1, Eif4a3, Eif4g2, Emp3, Eno1b, Eny2, Epb41l4a, Ephx1, Erh, Exoc4, Ezr, F11r, F630007L15Rik, Fads2, Fam162a, Farp1, Fbln2,
Fbln5, Fbn1, Fgf5, Fis1, Flna, Fmod, Fmr1, Fn1, Fscn1, Fth1, Fus, Gapdh, Gas1, Gas6, Gata6, Gja1, Gjb5, Glipr1, Gm13430, GM20253, Gm6788, Gm9790, Gpm6a, Gpx1, Grb10,
Gsn, Gtf2i, Gtse1, H2ax, H2az1, H3f3a, H3f3b, Hif1a, Hmgb1, Hmgn2-ps1, Hnrnpa1, Hnrnpa2b1, Hnrnph1, Hnrnpk, Hnrnpr, Hnrnpu, Hprt1, Hspg2, Id1, Id3, Ifi27l2a, Ifitm2, Ifitm3, Igfbp3, Il18,
Itgav, Kcnab1, Klhl26, Krt14, Lamtor1, Ldha, Lgals3bp, Lmnb1, LOC100505088, Lox, Lrp1, Ltbp3, Lxn, Mak16, Man1a, Man2a1, Marcks, Marcksl1, Mat2a, Mbnl1, Mbtps1, Mcm2, Mcm7, Mdm2, Met,
Mid1ip1, Mif, Mlec, Mmp2, Mrfap1, Msh6, Msn, Mt1, Mthfd1, Mxra8, Myh9, Naf1, Ndufa9, Nedd4, Nfyc, Nherf1, Nme1, Nme2, Npepps, Nutf2-ps1, Nxn, Oat, Olfml3, Osmr, P4ha1,
Parva, Pcna, Pcsk6, Pdlim1, Pfkl, Pfn1, Pgam1, Pgk1, Phlda3, Picalm, Gpi1, Pkd2, Pkm, Plagl1, Plod2, Plpbp, Podxl, Poglut1, Ppia, Prdx2, Prep, Prkar1a, Prmt1, Ptbp1, Ptgis,
Ptgs1, Ptma, Ptn, Rab2a, Rac1, Ranbp1, Rbbp4, Rbm28, Rbm3, Rchy1, Rexo2, Rhoa, Rnd3, Rpl36a, Rps27l, Rrm1, Rrm2, Rspo1, S100a11, S100a4, S100a6, Saa3, Scd2, Sec61b, Sec61g,
Selenop, Sema3a, Sema3c, Serpinb6b, Sf3b3, Sfpq, Sfrp2, Sh3bgrl, Shroom3, Siva1, Slc25a11, Slc2a1, Slit3, Smpd3, Snrpg, Snx17, Spcs3, Srpx, Srsf2, Srsf5, Srsf6, Steap4, Stmn1, Sulf2, Sumo3,
Tceal8, Tcf12, Tcf25, Tenm3, Tfdp1, Tgtp1, Timp1, Timp3, Tm4sf1, Tmem176a, Tmem176b, Tmem98, Tmpo, Tomm6, Tpi1, Tpm1, Tra2b, Trp53inp1, Tsc22d1, Tspan4, Tspan6, Tubb4b, Tubgcp2, Tulp4, Tyms,
Ube2e3, Ugt1a10, Vdac3, Vegfd, Vim, Wdr1, Wdr6, Wnt5a, Wt1, Xpnpep1, Ywhaq, Ywhaz, Zfp207, Zfp706, Zmat3, Zmynd8, Zfp422

Set: Lactobacillus GG_mouse_intestinal epithelial cells_GDS1516_microbe:70
Study: GDS1516
